Set: Alpelisib_NCI-H460
Species: Homo sapiens
Database: Harmonizome dataset Tahoe Therapeutics Tahoe 100M Perturbation Atlas
Description: Alpelisib perturbation in NCI-H460 cell line (Tahoe Therapeutics)
Set type: drug perturbation
Association: gene-drug perturbation associations by differential expression of gene following drug perturbation
Measurement: gene expression by RNA-seq

Increased expression (100):
CD55, FN1, PDE4D, HSP90B1, PITPNC1, GAPDH, HSP90AA1, PSD3, PDE10A, MCL1, PM20D1, P4HB, BASP1, HSP90AB1, SH3KBP1, CDH13, PRKN, VIM, PDLIM5, KYNU, ZC3HAV1, LDHA, CANX, ATP2B1, SMOC1,
P3H2, MAML3, DYNC1H1, ABL2, SMAD2, FNDC3A, AGAP1, HSPD1, HNRNPA2B1, STC1, SPTBN1, TNFAIP3, PLEKHA5, EEF2, PTPRM, GRAMD1B, IGFBP3, SQSTM1, PKM, ENO1, CTSL, DOCK5, PCBP2, B2M, SLC2A13,
HERC4, RAB3B, PTMA, GBE1, ADARB2, IFIT3, SLC2A3, ANXA2, MYOF, EEF1A1, AKAP13, SFTPA2, INHBA, BZW1, HLA-A, PYGL, ESYT2, PDE3A, APLP2, AUTS2, FTH1, ARIH1, OASL, P4HA1, MAP7,
RPS6, RPS8, HNRNPA1, FAM107B, KRT19, ATP1B3, RAD51B, HSPA8, DNAJC5, CTBP2, ANTXR1, KTN1, WARS1, CTIF, DPP10, IQGAP1, TPM3, SLC44A1, NR4A2, NPAS2, SET, DOCK4, PGK1, MT2A, PRKAA2

Decreased expression (100):
HSPA5 TXNRD1 CYP1B1 NEK7 RTN4 LGALS3 MDM2 TNPO1 TPT1 AKR1C1 HIF1A RPS24 SLC7A11 NAMPT OGA RBM39 TM4SF1 ENAH ABCC2 RBMS3 AKT3 USP3 AGFG1 EIF1 NTN4
RPS27A HNRNPH1 CTSC RPL9 TFPI PAN3 BRWD3 RPL35A TMSB10 ARHGAP29 AKR1C2 ADGRB3 GDA PNISR KDM3A TM9SF3 GPRIN3 DPYD HYCC2 ZMYM2 HIBADH SERPINB2 MFF TOMM20 LUC7L2
SLC25A5 ACSL4 SAR1A POU2F1 CEP95 ZNF292 USP15 ANK3 WDR43 CDK17 TRA2A DNAJC15 PBX1 ATP13A3 PALLD PUM2 PHIP CRYAB RFX7 MFSD12 AP3B1 LGR4 ANKRD28 MYPN HSPB1
ASPM ADGRA3 TGFBI SBF2 TNKS LYPLAL1 PID1 SPRED2 AOPEP SCCPDH DLGAP1 FOXJ3 ITGAV NPEPPS PTBP2 ANKRD10 STARD4 UCK2 RPL13A VPS54 SLC25A36 CDH11 PHF21A CHML UQCRB
